Organism: Homo sapiens
Source: Enrichr library LINCS L1000 Chem Pert
Set type: genes differentially expressed after treatment with a drug or compound
Resource: https://clue.io/

Up-regulated or higher (50):
- CRIM1 (cysteine rich transmembrane BMP regulator 1)
- FGFR2 (fibroblast growth factor receptor 2)
- ATP8B1 (ATPase phospholipid transporting 8B1)
- VNN1 (vanin 1)
- ABHD4 (abhydrolase domain containing 4, N-acyl phospholipase B)
- SLC12A2 (solute carrier family 12 member 2)
- SGK1 (serum/glucocorticoid regulated kinase 1)
- SULF1 (sulfatase 1)
- KLF4 (KLF transcription factor 4)
- ID1 (inhibitor of DNA binding 1)
- GPX2 (glutathione peroxidase 2)
- TST (thiosulfate sulfurtransferase)
- ATM (ATM serine/threonine kinase)
- NTS (neurotensin)
- ABCG1 (ATP binding cassette subfamily G member 1)
- PAWR (pro-apoptotic WT1 regulator)
- CTSS (cathepsin S)
- GRIA2 (glutamate ionotropic receptor AMPA type subunit 2)
- RARRES1 (retinoic acid receptor responder 1)
- JCHAIN (joining chain of multimeric IgA and IgM)
- PDLIM5 (PDZ and LIM domain 5)
- NEB (nebulin)
- SLC7A7 (solute carrier family 7 member 7)
- IFI27 (interferon alpha inducible protein 27)
- PHKA1 (phosphorylase kinase regulatory subunit alpha 1)
- ALDH1A1 (aldehyde dehydrogenase 1 family member A1)
- RGCC (regulator of cell cycle)
- GUSBP3 (GUSB pseudogene 3)
- ZNF652 (zinc finger protein 652)
- ZFAND5 (zinc finger AN1-type containing 5)
- LYZ (lysozyme)
- H2BC8 (H2B clustered histone 8)
- IKBKE (inhibitor of nuclear factor kappa B kinase subunit epsilon)
- MSMB (microseminoprotein beta)
- SMPDL3A (sphingomyelin phosphodiesterase acid like 3A)
- CXCL2 (C-X-C motif chemokine ligand 2)
- PROM1 (prominin 1)
- SLC4A4 (solute carrier family 4 member 4)
- TMEM47 (transmembrane protein 47)
- SCD (stearoyl-CoA desaturase)
- RGS1 (regulator of G protein signaling 1)
- NEDD9 (neural precursor cell expressed, developmentally down-regulated 9)
- DPP8 (dipeptidyl peptidase 8)
- TSC22D3 (TSC22 domain family member 3)
- SIK1 (salt inducible kinase 1)
- XIST (X inactive specific transcript)
- ALDH2 (aldehyde dehydrogenase 2 family member)
- PDZK1IP1 (PDZK1 interacting protein 1)
- AKR1B10 (aldo-keto reductase family 1 member B10)
- HPGD (15-hydroxyprostaglandin dehydrogenase)

Down-regulated or lower (24):
PHLDA2 TACSTD2 GNAS CCND2 EGR1 KDM5D CCN1 RPS4Y1 TBC1D31 HPRT1 DUSP4 CD99 JUN NIBAN1 LAMB3 EIF1AY SYNE3 CTNNAL1 FOSL1 TFAP2B TUBB2A IFRD2 RPL37A DDX3Y

Gene list: LJP005 BT20 24H-PD-184352-0.37
